Gene set: SD-208
Species: Homo sapiens
Database: Harmonizome dataset DeepCoverMOA Drug Mechanisms of Action
Link: https://pubchem.ncbi.nlm.nih.gov/compound/10316032
Set type: drug perturbation
Association: gene-small molecule associations by differential expression of gene following small molecule perturbation
Measurement: protein expression by mass spectrometry

High expression (100):
- TTLL4 (tubulin tyrosine ligase like 4)
- DCHS2 (dachsous cadherin-related 2)
- ALPK3 (alpha kinase 3)
- ARHGAP44 (Rho GTPase activating protein 44)
- SETD9 (SET domain containing 9)
- MCOLN2 (mucolipin TRP cation channel 2)
- CPN1 (carboxypeptidase N subunit 1)
- ALAS1 (5'-aminolevulinate synthase 1)
- ADAM22 (ADAM metallopeptidase domain 22)
- SDCCAG8 (SHH signaling and ciliogenesis regulator SDCCAG8)
- JUN (Jun proto-oncogene, AP-1 transcription factor subunit)
- TP73 (tumor protein p73)
- TACSTD2 (tumor associated calcium signal transducer 2)
- AHR (aryl hydrocarbon receptor)
- PLPP2 (phospholipid phosphatase 2)
- DES (desmin)
- HSH2D (hematopoietic SH2 domain containing)
- SKI (SKI proto-oncogene)
- AMFR (autocrine motility factor receptor)
- ZNF483 (zinc finger protein 483)
- PMF1 (polyamine modulated factor 1)
- AAMDC (adipogenesis associated Mth938 domain containing)
- TNK2 (tyrosine kinase non receptor 2)
- DGCR8 (DGCR8 microprocessor complex subunit)
- GLRX (glutaredoxin)
- TGFBR3 (transforming growth factor beta receptor 3)
- HSBP1 (heat shock factor binding protein 1)
- BLZF1 (basic leucine zipper nuclear factor 1)
- ADIRF (adipogenesis regulatory factor)
- S100A14 (S100 calcium binding protein A14)
- MYH13 (myosin heavy chain 13)
- ARHGAP22 (Rho GTPase activating protein 22)
- GM2A (ganglioside GM2 activator)
- TNS4 (tensin 4)
- HBA1 (hemoglobin subunit alpha 1)
- DPY30 (dpy-30 histone methyltransferase complex regulatory subunit)
- DMTF1 (cyclin D binding myb like transcription factor 1)
- SLC2A13 (solute carrier family 2 member 13)
- ZSWIM7 (zinc finger SWIM-type containing 7)
- SBSN (suprabasin)
- LZTS1 (leucine zipper tumor suppressor 1)
- MED10 (mediator complex subunit 10)
- RPL36AL (ribosomal protein L36a like)
- USP19 (ubiquitin specific peptidase 19)
- GID8 (GID complex subunit 8 homolog)
- PDE7A (phosphodiesterase 7A)
- EPC2 (enhancer of polycomb 2)
- SEMA3B (semaphorin 3B)
- SBNO2 (strawberry notch homolog 2)
- S100A5 (S100 calcium binding protein A5)
- SYNE3 (spectrin repeat containing nuclear envelope family member 3)
- OBSL1 (obscurin like cytoskeletal adaptor 1)
- TIMCC (TIM double twin CX3C motif chaperone)
- PLEKHA6 (pleckstrin homology domain containing A6)
- EXPH5 (exophilin 5)
- SH3RF2 (SH3 domain containing ring finger 2)
- H2AZ1 (H2A.Z variant histone 1)
- TMOD2 (tropomodulin 2)
- ANO8 (anoctamin 8)
- PLAUR (plasminogen activator, urokinase receptor)
- NDFIP2 (Nedd4 family interacting protein 2)
- ATG2B (autophagy related 2B)
- MSX1 (msh homeobox 1)
- HNRNPK (heterogeneous nuclear ribonucleoprotein K)
- EIF4EBP2 (eukaryotic translation initiation factor 4E binding protein 2)
- NT5E (5'-nucleotidase ecto)
- CHST3 (carbohydrate sulfotransferase 3)
- TMEM200A (transmembrane protein 200A)
- DUSP6 (dual specificity phosphatase 6)
- HEMK2 (HemK methyltransferase 2, ETF1 glutamine and histone H4 lysine)
- LAMA1 (laminin subunit alpha 1)
- ZNF185 (zinc finger protein 185 with LIM domain)
- BANF1 (barrier to autointegration nuclear assembly factor 1)
- PGRMC1 (progesterone receptor membrane component 1)
- TMUB2 (transmembrane and ubiquitin like domain containing 2)
- TRIAP1 (TP53 regulated inhibitor of apoptosis 1)
- TRIB3 (tribbles pseudokinase 3)
- DUSP4 (dual specificity phosphatase 4)
- PKN3 (protein kinase N3)
- LGALS1 (galectin 1)
- VSNL1 (visinin like 1)
- NEIL3 (nei like DNA glycosylase 3)
- CDON (cell adhesion associated, oncogene regulated)
- IFIT3 (interferon induced protein with tetratricopeptide repeats 3)
- ACAD10 (acyl-CoA dehydrogenase family member 10)
- NF1 (neurofibromin 1)
- GGACT (gamma-glutamylamine cyclotransferase)
- OASL (2'-5'-oligoadenylate synthetase like)
- ITGB4 (integrin subunit beta 4)
- TRIM32 (tripartite motif containing 32)
- XTBD1 (XRN2 binding domain containing 1)
- CORO2B (coronin 2B)
- MACC1 (MET transcriptional regulator MACC1)
- ACVR1B (activin A receptor type 1B)
- PXMP4 (peroxisomal membrane protein 4)
- COL1A1 (collagen type I alpha 1 chain)
- IFI30 (IFI30 lysosomal thiol reductase)
- UQCRH (ubiquinol-cytochrome c reductase hinge protein)
- S100A6 (S100 calcium binding protein A6)
- RREB1 (ras responsive element binding protein 1)

Low expression (100):
AZGP1 PIP CCDC15 FBXO31 ADGRF1 KICS2 DHRS3 TRIML2 CHAC1 B3GALNT2 DNAH9 CDC14A SMAD3 CROCC2 ZNF136 KPTN LYST STC2 ALDH1A1 HMGCR PPP1R11 ACTMAP RPP21 NBPF20 NDST1
QTGAL GDF15 CCNI AMACR ZNF28 TBC1D31 CYP1A1 C4orf33 CR2 AFG1L ALDH1A3 F8A1 DNAAF3 PIEZO1 MKNK2 ZC3H6 SCARA3 BET1 COL14A1 ODC1 NRIP1 SLC19A2 MRAS ENDOV CALHM2
SERINC1 PRKAA2 ARFGEF3 ZFP36L1 DDA1 APOBEC3D DECR2 WDTC1 RHBDF1 BCORL1 FASTK PDE4B ZNF724 ILRUN RNF141 NCKAP1L ARL6IP6 ZNF142 CLDND1 DOK1 REXO1 MRPL18 HMGN4 ADCY6 B3GALT6
ZBTB20 CDK6 STARD9 HGFAC ZNF721 KLC3 TNIP2 SEZ6L2 TFPI RAB19 ZNF264 PDIA4 THAP9 TRIM13 SLC16A10 TXNDC15 PPP2R3C SP6 ARL5A SPRTN TMEM259 GCH1 OGFRL1 RNF26 ABITRAM
